AGI-6780
Homo sapiens, Enrichr library Proteomics Drug Atlas 2023

Set type: proteins whose abundance changes after treatment with a compound
Resource: https://www.nature.com/articles/s41587-022-01539-0

Up-regulated or higher (143):
KMT2B PLIN2 TRIB3 GOLGA4 TMEM179B TMC4 NUCB1 RPLP1 RFXAP TPM1 PGBD2 BSDC1 CHPF TWSG1 DIABLO ATG10 MIEN1 HGH1 ELOVL6 PRAF2 MT1F FAM171A2 PRELID3B TMEM175 NTSR1
UPP1 NENF SLFN5 ABHD5 ANKRD46 MAN2C1 TXN2 MICAL2 PPP1R2 GCSH SREBF1 RHBDD1 TNFRSF1A COA3 ZNF888 TMEM68 METTL26 CLTA PNPLA2 RABEP1 DOHH MCFD2 MAGEF1 TMEM87B MYL3
NIBAN1 PHGDH CDCA7 RNF187 MAP1B SERPINB8 LGALS1 TBC1D31 NRP1 RARA ASNS ISCA2 BRK1 NFYB ANAPC16 CYBA RHOQ PYGB PMF1 REV3L RPE CEBPB SLC25A38 MISP3 MFAP3L
HINT1 ABCC3 FANCC TAF9B MID1IP1 MT1X ORMDL1 GPT2 CSTF2 PEX19 TRAK2 HNF4A NKD2 MT2A LRP1 ZNF354A SLC7A11 DUSP4 PSAT1 TIGD5 MXRA7 POLR2I MYH15 RBCK1 ABHD3
MOCOS PYGM NECTIN1 CDK18 UBQLN1 GGACT TRABD KLHL8 PIGW VRK2 GLT8D2 SDSL CYB5A THSD4 TATDN2 GATC COA4 MT1E KLHL29 PCK2 SLC1A4 FIG4 ABRACL OSBPL7 SPTBN5
PPFIBP1 FBXO33 HSBP1 RANBP17 KLK7 SPC24 DBI JDP2 ABHD18 PAQR4 IL17RB HEBP2 PEX26 GTPBP2 GDF15 CLIC4 MEST MKNK2

Down-regulated or lower (149):
COA7 TSPAN14 ZBTB8A DIXDC1 NIPA1 FGFR4 FKRP DNAJC1 RNF145 MYC TGFB1 DYRK2 JPT1 TM7SF2 COMMD2 FBXO41 EVA1C FAM171B SLC30A3 FDFT1 VAMP8 FSIP2 SPATA2L TTC19 TSPAN6
OASL HMGCS1 PMS1 HMGCR CCN3 PDGFC TSPAN5 PRMT6 ENTPD7 PRR11 ONECUT2 USPL1 TGFB1I1 NCBP2AS2 SESTD1 PIP GPR108 ARHGEF17 STARD4 SNX16 PRR36 PACSIN1 RWDD2A SLC2A3 TRAIP
PDE4A ZNF268 NIPSNAP3A EVI5L IP6K1 ZIC5 ARNT ALS2CL METTL22 SERF2 ADCY10 BDNF PDE4B SHCBP1 SLX4IP SQLE IFT22 TANC2 ZNF740 FGFR1 ENDOG ZRANB1 TMT1A ARID5B FRK
RILPL2 PLOD2 MSMO1 TYMS GNB5 PFKFB1 PSMC1 ATG13 GRID1 TP73 TNFAIP1 ARSK ANGPTL4 TRAM2 RABEP2 AXIN2 CTNNAL1 CTNND2 CCDC77 SPCS1 IDI1 KCNK5 TTN ITGAM ZNF462
WASF3 LYPLA2 SEC14L1 SGSH SLC6A6 TRIB1 COQ5 COQ10B KDM3A TYSND1 ENC1 RFX2 TICAM1 ALPK1 HEMK1 SCD ACVR2A PHLDB3 RAB43 WSB1 CCDC170 ENTR1 FADS1 KIAA0825 HLA-E
ZNF100 DEGS1 TMEM70 B3GNT3 ALOXE3 MCOLN1 KLHL2 GNAZ SAYSD1 NARF CCNF PCBD1 DPYSL2 FN1 COA5 TAPBP CRIM1 NECTIN3 ZNF440 GALNT5 FLCN RCAN3 ZNF799 ZNF124
